IGLON5
Homo sapiens, Harmonizome dataset LINCS L1000 CMAP CRISPR Knockout Consensus Signatures

IgLON family member 5 (NCBI Entrez Gene Database, 402665)

Link: https://ncbi.nlm.nih.gov/gene/402665
Set type: gene perturbation
Association: gene-gene associations by differential expression of gene A following perturbation of gene B
Measurement: gene expression by L1000 assay

Increased expression (250):
GPRC5A TACSTD2 ATF3 HSPB8 XIC S100A10 SPRR3 MAL FN1 S100P KRT19 PLBD1 PHLDA1 FLRT3 NEBL ANXA1 CEACAM6 GATA6 TCN1 S100A8 KRT13 S100A9 ADAM10 LCN2 CXCL8
KYNU CSTA FOSB IFI27 CRYAB ZMAT3 ANXA3 CYP4B1 ANXA2P2 CLTB KLF4 HSPA1A DDX21 SLPI MCL1 TPM4 RBMS1 SEMA3C RAB11FIP1 RND3 CDKN1A ANXA2 RNF128 ALDH3B1 FGF13
TLR4 SLC6A14 ALOX5AP HBEGF PPP1R15A PMAIP1 VAMP8 MYOF PMEPA1 TNFAIP3 SLC7A7 QPCT BCAS1 MGP AP1S1 ZBED2 IL1RN CRISP3 SERPINB1 YPEL5 CAST ZNF185 HSPD1 EIF5 AKAP12
VNN1 PRNP MAMLD1 ALDH5A1 TREM1 PLAUR PFKFB3 ECM1 MX1 SIK1 MAP1LC3B SMC1A IL6ST NIBAN1 TPD52L1 H2AC6 SERPINA1 NAMPT CXCL5 RRAD C7 FHL2 CAV2 LAMC2 DKK1
C5AR1 CES1 TGFA NOP16 COBL DHRS2 RHCG BIK PUDP ALOX5 S100A11 HMOX1 PI3 KLK10 RELB DKK3 PDZK1IP1 MVP HSPH1 MATN2 KRT18 ASNS FHL1 SLC2A3 SINHCAF
THBD TNNC1 BAX MIR22HG FOLR1 UPP1 NOLC1 MYO1C FOSL2 TARBP1 TMPRSS11E CRNN NCF2 LY6D GABARAPL1 SVIL FILIP1L LYPD1 PEG3 EZR SCEL TSPAN8 TMEM243 WIF1 RARRES1
YWHAZ PSAP SQSTM1 S100A12 MYO5A SLC18A1 TRIM16 RIPK4 EGR2 PNMA2 UCHL1 EMP1 SYNGR3 TGFB2 H2BC5 STC2 GUCY2C CNTN1 ZNF394 MT1X CFD LMCD1 WWC1 CXCL2 MUC5AC
ANKRD6 TIGAR H2BC12 DHRS9 SCNN1A CSTB CHST15 PAPSS2 CRISPLD2 GDI2 HOMER1 ZYX ABCG2 BID MFSD1 DCBLD2 FAM107A TSPAN1 LAMA2 KCNJ16 CD55 TM4SF1 ME2 PFKP PRSS23
NT5C2 LGALS3 BAG3 MALT1 DES VCAN NDRG4 AGTPBP1 CLIC3 ATF4 TFPI2 CARMIL1 AQP3 PSCA ATP6V1D STAT6 OSBPL9 GPX2 NLRP2 CTSS ELF3 RETREG1 INAVA ABHD4 SHTN1
SAMD9 PPP1R3C HSP90AA1 STX7 ASAP1 NCAM1 STC1 AOPEP SLC29A3 H2AZ2 CNN1 EGR1 SLC2A1 UBASH3A PROM1 SGK1 ARK2N LOC105375355 EEF1A2 OPHN1 RNASET2 AHNAK2 VLDLR AKIRIN1 HLA-DQA1

Decreased expression (250):
RPS4Y1, EIF1AY, KDM5D, CXCL14, AKR7A2, XYLT1, IKZF1, PCK1, TMEM158, SCGB1D2, DEGS1, AKR7A3, RPA3, SUV39H1, DDX3Y, FASN, UGT2B17, ENPP2, LRIG1, TMEM106C, CAMKK2, TIMM22, INSIG1, CP, RNASE1,
P4HTM, PXMP2, RAPSN, JCHAIN, NVL, SERPINE2, KRT14, SPRY1, SKP2, CDC20, TNC, VCAM1, TFF3, LPAR1, CLGN, MACROD1, FOXM1, SLAMF7, MMP1, TMSB15A, ZDHHC6, DCXR, ZBTB18, PRDX4, PRPF4,
LRRC15, FAM117A, CEBPA, IMPA2, TOX3, GREM1, PRDX2, RUNX3, HMGB3, CD69, MAD2L1, SLC37A4, RRAGA, ANPEP, ENG, CALML5, NDUFB6, THAP12, RXRA, NPM3, DPP4, POLR2L, ECI2, ENPP1, VKORC1,
IDO1, GPAA1, POLE2, SPON2, CDC25B, PPA2, TMEM38B, PDE2A, CIT, USP9Y, ERI2, EML3, FAM3C, SCGB2A2, SERPINI1, DGKZ, CCDC92, TWIST1, SI, CCNB2, CXCL11, GCG, GTSE1, SCGB2A1, RMI1,
NAT1, SKIC2, COMP, THY1, FANCG, NSD2, MEST, LBR, TUBG1, CD209, DNAJA3, CEL, DUT, CCL8, SDC1, LOX, FASTKD3, KIF20A, CXCL9, NUP210, CHP2, EDRF1, PTTG1, CRLF1, DUSP2,
GCNT1, AGPAT5, MARCKSL1, UNG, PRUNE1, SPEN, PDIA4, LDOC1, ATP1B1, MELK, SLC39A8, TK1, BLTP1, NSMF, PLIN1, ADAMDEC1, VTCN1, CDKN3, FEN1, HAUS3, HLA-DPA1, TSPAN12, TGFB1, SLC2A4RG, NEK2,
H2AZ1, DDAH1, ADH1C, MRTFB, HINT1, MEN1, TNFAIP6, WDR7, GNA11, DEK, TGFB1I1, GARS1, TMX1, FGFR1, PLXNC1, DSC1, XPO6, FBXO11, FKBP11, C1orf115, HADHA, MIOS, DCK, CCL13, HMG20B,
UQCRQ, PLOD2, NELFB, SEC24D, SLC4A4, CXCL10, LRFN4, PDGFRA, HLTF, ADGRL4, PPP3CA, PLK1, CHI3L1, CCNF, MINPP1, DNAAF2, C1orf174, ZEB1, TRIB2, SELENOP, BIRC5, GOLM1, HMGN5, ATP8A1, REG3A,
DNMT1, TMEM14B, TTTY15, IPO9, PSIP1, NOTCH1, EMID1, ELOVL5, LIG1, LMNB2, CRIP2, ABCB6, PPP1R14B, VPS13A, ANGEL2, SLC16A1, GBE1, ICMT, TACC3, RPS5, RBM3, LEPR, SNAI2, PITX3, SUZ12,
IGFBP1, APMAP, NUDCD3, IQGAP2, PRC1, NSL1, HPGDS, GUSB, TBL1X, GREM2, TRAPPC4, NAA40, CPM, TMEM165, USP7, UXT, ACSL1, PRIM1, GGH, RTN3, ELAPOR1, GET1, PIGR, BNIP3, MBIP
